HD-specific Set Of Genes (Cluster 11) PMID28499347
Homo sapiens, Enrichr library HDSigDB Human 2021

Study: PMID:28499347
Set type: gene signatures collected for Huntington's disease research
Resource: https://www.hdinhd.org/

Genes (23):
- SLCO3A1 (solute carrier organic anion transporter family member 3A1)
- PDE2A (phosphodiesterase 2A)
- ABCG4 (ATP binding cassette subfamily G member 4)
- IGSF3 (immunoglobulin superfamily member 3)
- GLIS2 (GLIS family zinc finger 2)
- ZNF503 (zinc finger protein 503)
- BAG3 (BAG cochaperone 3)
- ABCC1 (ATP binding cassette subfamily C member 1 (ABCC1 blood group))
- IL17RC (interleukin 17 receptor C)
- ENOX1 (ecto-NOX disulfide-thiol exchanger 1)
- HR (HR lysine demethylase and nuclear receptor corepressor)
- PODXL (podocalyxin like)
- ZMIZ2 (zinc finger MIZ-type containing 2)
- LIPC (lipase C, hepatic type)
- APP (amyloid beta precursor protein)
- RUBCN (rubicon autophagy regulator)
- ZNF319 (zinc finger protein 319)
- TULP4 (TUB like protein 4)
- CASKIN2 (CASK interacting protein 2)
- MYO19 (myosin XIX)
- DSP (desmoplakin)
- ASNS (asparagine synthetase (glutamine-hydrolyzing))
- PCDH9 (protocadherin 9)
